CPC006 VCAP 6H-BRD-K01868942-160.0
Homo sapiens, Enrichr library LINCS L1000 Chem Pert

Set type: genes differentially expressed after treatment with a drug or compound
Resource: https://clue.io/

Up-regulated or higher (43):
- ABL1 (ABL proto-oncogene 1, non-receptor tyrosine kinase)
- ADH5 (alcohol dehydrogenase 5 (class III), chi polypeptide)
- APOC4 (apolipoprotein C4)
- APOE (apolipoprotein E)
- ARHGAP28 (Rho GTPase activating protein 28)
- ARIH1 (ariadne RBR E3 ubiquitin protein ligase 1)
- ASGR2 (asialoglycoprotein receptor 2)
- BATF (basic leucine zipper ATF-like transcription factor)
- BMP3 (bone morphogenetic protein 3)
- BPESC1 (blepharophimosis, epicanthus inversus and ptosis candidate 1)
- CA12 (carbonic anhydrase 12)
- CBFA2T2 (CBFA2/RUNX1 partner transcriptional co-repressor 2)
- CEP76 (centrosomal protein 76)
- CFAP45 (cilia and flagella associated protein 45)
- CHRDL1 (chordin like 1)
- CIZ1 (CDKN1A interacting zinc finger protein 1)
- CLPX (caseinolytic mitochondrial matrix peptidase chaperone subunit X)
- CLTA (clathrin light chain A)
- CTTN (cortactin)
- DBI (diazepam binding inhibitor, acyl-CoA binding protein)
- DCAF11 (DDB1 and CUL4 associated factor 11)
- DLGAP1 (DLG associated protein 1)
- DLGAP4 (DLG associated protein 4)
- DNAJC9 (DnaJ heat shock protein family (Hsp40) member C9)
- DSG2 (desmoglein 2)
- EP400 (E1A binding protein p400)
- GMNN (geminin DNA replication inhibitor)
- GNB5 (G protein subunit beta 5)
- GTF2E2 (general transcription factor IIE subunit 2)
- IPPK (inositol-pentakisphosphate 2-kinase)
- ITPR1 (inositol 1,4,5-trisphosphate receptor type 1)
- KLHL27 (kelch like family member 27)
- LSM14A (LSM14A mRNA processing body assembly factor)
- MARS1 (methionyl-tRNA synthetase 1)
- MNAT1 (MNAT1 component of CDK activating kinase)
- MVB12B (multivesicular body subunit 12B)
- NAXD (NAD(P)HX dehydratase)
- NOTCH1 (notch receptor 1)
- NRF1 (nuclear respiratory factor 1)
- PLA2G2E (phospholipase A2 group IIE)
- SIGLEC8 (sialic acid binding Ig like lectin 8)
- SPICE1 (spindle and centriole associated protein 1)
- TAX1BP1 (Tax1 binding protein 1)

Down-regulated or lower (32):
ABHD2, ANK2, ATF4, B3GALT1, BMAL1, BTF3P11, CALM1, CASKIN2, CHCHD7, COPS8, DDX19A, DEDD, DHRS2, ECPAS, GRIP2, GYG2, HDGFL3, HNRNPA3, IGFBP1, ITFG1, JUN, KDSR, KIAA0319L, MBNL2, PLXNB2,
PLXNC1, PPFIBP2, PPP1R17, PRDM2, RBM6, RPAP1, SMNDC1
